Set: Ap1b1 KO mouse GSE22020 sample 2832
Species: Mus musculus
Database: Enrichr library Gene Perturbations from GEO
Study: GSE22020
Set type: genes differentially expressed after knockdown, knockout, mutation or overexpression of the named gene
Resource: http://www.ncbi.nlm.nih.gov/geo/

Up-regulated or higher (242):
Actg1, Agmat, Akr1b7, Aldh1b1, Amy2a4, Anp32b, Arhgdia, Atp11b, Atp5f1d, Atp5f1e, Atp5mc1, Atp5me, Atp5pf, Bag1, Bco2, Birc5, C1qbp, Ccl25, Ccnd2, Cct2, Cct6a, Cd74, Cela2a, Cela3b, Ces1f,
Ces2g, Chchd10, Cisd3, Cox5b, Cps1, Csrp2, Cyc1, Ddx3x, Dio1, Dmbt1, Eef1g, Eif3f, Eif3i, Eif5a, Emg1, Ephx1, Erdr1x, Erh, Ero1a, Exoc3l4, Fau, Fbl, Fbp1, Fbp2, Fth1,
Glrx5, Gm10221, Gm10268, Gm10269, Gm10335, Gm10709, Gm12191, Gm12508, Gm16374, Gm16409, Gm2710, Gm4076, Gm5805, Gm6402, Gm6788, Gm8225, Gpx1, Gpx2, Gstm1, Gstm3, H2-Aa, H2-Ab1, H2-Eb1, H2ac23, H2az1,
H3f3b, Hint1, Hmga1b, Hmgb1, Hmgn1, Hmgn2-ps1, Hnrnpa0, Hnrnpab, Hnrnpu, Hopx, Hsp90ab1, Hspd1, Ifitm2, Il18, Impdh2, Kcne3, Khk, Klf5, Krt18, Krt20, Kxd1, Ldha, Lgals2, Lgals4, LOC100044627,
LOC100048552, LOC100503055, LOC100504949, LOC630855, Lypd8, Mlxipl, Mrfap1, Muc17, Naca, Ndufa13, Ndufs8, Nme2, Nop10, Npm1, Nucleolin, Oat, Odc1, Olfm4, Pabpc1, Pcbp2, Pcna, Pebp1, Phb2, Plac8, Ppia,
Ppp1r1b, Psma4, Psmb10, Psmb7, Psme1, Ptges3, Ptma, Ptprf, Rack1, Ran, Ranbp1, Rbbp7, Reg1, Reg3b, Rpl10, Rpl10a, Rpl11, Rpl12, Rpl13, Rpl13a, Rpl14, Rpl14-ps1, Rpl15, Rpl17-ps10, Rpl17-ps9,
Rpl18, Rpl18a, Rpl19, Rpl21, Rpl22, Rpl22l1, Rpl23, Rpl23a, Rpl24, Rpl26, Rpl27, Rpl27a, Rpl28, Rpl3, Rpl31-ps12, Rpl31-ps17, Rpl32, Rpl34, Rpl35, Rpl35a, Rpl36, Rpl37a, Rpl37rt, Rpl38, Rpl39,
Rpl4, Rpl41, Rpl5, Rpl6, Rpl7a, Rpl8, Rpl9, Rplp0, Rplp1, Rplp2, Rps10, Rps11, Rps12, Rps14, Rps15, Rps15a, Rps16-ps2, Rps17, Rps18, Rps18-ps6, Rps19, Rps2, Rps20, Rps21, Rps23,
Rps24, Rps26, Rps27a, Rps27rt, Rps28, Rps29, Rps3a1, Rps4x, Rps5, Rps6-ps4, Rps7, Rps8, Rps9, Rpsa, Selenow, Set, Snrpb, Snrpd2, Snrpe, Snrpg, Spint2, Sprr2a1, St3gal4, Sumo2, Tcp1,
Tff1, Tle5, Tma7, Tmem147, Tpt1, Tuba1b, U2af1, Ube2c, Ugt2a3, Ugt2b38, Ugt2b5, Uqcr11, Uqcrfs1, Vdac2, Xist, Ybx3, Ywhae

Down-regulated or lower (358):
1810055G02Rik, 2010003K11Rik, 2010106E10Rik, Aadac, Abcc2, Abcd3, Abcg2, Abcg5, Abhd3, Abhd4, Abhd6, Acaa1b, Acaa2, Acad11, Acadl, Acadvl, Ace2, Acox1, Acp5, Acsl5, Actn4, Actr3, Ada, Adh1, Adh6a,
Adipor2, Agmo, Agpat2, Ahcyl1, AI747448, Akp3, Akr1a1, Aldh3a2, Aldh9a1, Aldob, Ank, Ano6, Anxa10, Anxa13, Anxa5, Aoc1, Ap1s3, Apeh, Apoa4, Apob, Apoc2, Por, Arg2, Arl5a, Atl2,
Atp6ap2, Atp6v0c, Atp6v0e, Atp8b1, AY761184, B2m, B4galnt2, Bcap31, Bkgd, Bst1, Btg1, Ca2, Ca9, Calml4, Capg, Casp6, Cat, Ccng2, Cda, Cdc50b, Cdh1, Cdhr2, Cdr2, Ceacam18, Ceacam20,
Cept1, Ces2b, Ces2c, Ces2e, Cgref1, Chdh, Chgb, Cideb, Ckb, Clca1, Clcn3, Cldn15, Clec2h, Clrn3, Cltc, Cmbl, Cndp2, Copa, Copb2, Copz1, Coxfa4l3, Creb3l3, Crip1, Crot, Cs,
Cst6, Scp2, Ctsd, Ctse, Ctsh, Ctss, Ctsz, Cyb5b, Cybrd1, Cyp2b10, Cyp2c29, Cyp2c65, Cyp2d26, Cyp2j6, Cyp2s1, Cyp3a11, Cyp3a13, Cyp3a25, Cyp4f16, Defa24, Defa29, Degs2, Dhrs1, Dnase1, Dpep1,
Dsp, Dstn, Dynlt1a, Ebp, Edf1, Enpep, Enpp3, Ephx2, Erbb3, Faah, Fabp1, Fabp2, Fam234a, Fam3d, Fat1, Fbxl5, Fcgbp, Fcgrt, Flvcr1, Fos, G6pc1, Gabarap, Gal3st2, Gde1, Gk,
Glrx, Gm13363, Gm3150, Gm5485, Gm5526, Gpx4, Gramd2b, Grn, Gsdmd, Gsn, Gss, Gsta4, Gstk1, Gsto1, Guca2b, Gzma, H1f2, H2-Q2, H2-T11-ps, H2bc22, H2bc4, Hadh, Hadhb, Heph, Hexb,
Hmgcs1, Hsd17b11, Hsd17b4, Hspa1b, Hspa5, Hspa8, Htatip2, Idh1, Ifit1bl1, Igha, Igkv6-23, Igkv6-25, Igkv8-30, Igsf23, Igsf5, Itln1, Itm2b, Jchain, Lamp1, Lamp2, Lap3, Leap2, Lgals3, Lgals3bp, Lipa,
LOC100503721, Lpcat3, Lpgat1, Lypd8l, Lyz1, Lyz2, Map1lc3b, MARC2, Marchf6, Mcfd2, Mdh1, Mep1b, Mertk, Mgst2, Mia2, Mme, Mogat2, Ms4a10, Psap, Mttp, Muc13, Muc2, Myo18a, Myo1a, Nat8f5,
Ncoa4-ps, Ndufa1, Ndufa6, Nptn, Nucb1, Oaz1, Otop3, P4hb, Pank3, Papss2, Pck1, Pdcd6, Pdk4, Pgd, Ggt1, Pgk1, Pgm1, Pgrmc1, Phyh, Picalm, Pigr, Pkm, Pla2g12b, Plgrkt, Plin2,
Plin3, Pls1, Pnp, Pnp2, Prap1, Prdx5, Prss32, Psenen, Ptgr1, Rab9, Rdh11, Rdh9, Reep6, Rfk, Rmdn3, Rnase4, Rnaset2b, Rnf128, S100a11, S100a6, S100g, Sar1b, Saraf, Scpep1, Sec23a,
Sec24d, Sectm1b, Selenop, Serpinb6a, Sgk1, Slc22a5, Slc25a1, Slc25a15, Gda, Slc25a20, Slc25a24, Slc25a45, Slc26a6, Slc27a2, Slc27a4, Slc2a2, Slc2a5, Slc35b1, Slc35e2, Slc39a4, Slc39a5, Slc3a1, Slc44a4, Slc46a1, Slc5a1,
Slc6a19, Slc6a20a, Slc6a8, Slc7a9, Smim22, Smpdl3a, Smpdl3b, Snx3, Xdh, Sord, Spint1, Sptssa, Ssr3, Sulf2, Sult1b1, Sult1d1, Surf4, Me1, Tcn2, Tent5a, Tff3, Tfg, Tgoln1, Tgoln2, Themis3, Tlcd2,
Tm4sf4, Tm4sf5, Tm6sf2, Tmbim6, Tmc4, Tmem236, Tmem45b, Tmem98, Tmsb10, Tmsb4x, Treh, Tspan13, Tspan3, Tstd1, Txndc17, Txnip, Ubald2, Ubc, Ubxn2a, Ugdh, Ugt1a10, Ugt2b34, Unc5cl, Uqcrc1, Uso1,
Vapa, Vdr, Vil1, Vmp1, Vnn1, Xpnpep1, Zg16
